# LJP005 HA1E 24H-CP466722-10

Organism: Homo sapiens
Source: Enrichr library LINCS L1000 Chem Pert
Set type: genes differentially expressed after treatment with a drug or compound
Resource: https://clue.io/

Up-regulated or higher (74):
- TGIF1 (TGFB induced factor homeobox 1)
- CEBPD (CCAAT enhancer binding protein delta)
- TUSC3 (tumor suppressor candidate 3)
- FLOT1 (flotillin 1)
- DOCK9 (dedicator of cytokinesis 9)
- PHGDH (phosphoglycerate dehydrogenase)
- NEBL (nebulette)
- CDKN1A (cyclin dependent kinase inhibitor 1A)
- GALC (galactosylceramidase)
- LAMP3 (lysosome associated membrane protein 3)
- CA11 (carbonic anhydrase 11 (inactive))
- IDO1 (indoleamine 2,3-dioxygenase 1)
- CDC42BPA (CDC42 binding protein kinase alpha)
- DDIT4 (DNA damage inducible transcript 4)
- FABP4 (fatty acid binding protein 4)
- MAOA (monoamine oxidase A)
- CHI3L1 (chitinase 3 like 1)
- CD44 (CD44 molecule (IN blood group))
- PLSCR4 (phospholipid scramblase 4)
- SLC25A14 (solute carrier family 25 member 14)
- SFTPB (surfactant protein B)
- NUPR1 (nuclear protein 1, transcriptional regulator)
- PCK2 (phosphoenolpyruvate carboxykinase 2, mitochondrial)
- CSTA (cystatin A)
- GSAP (gamma-secretase activating protein)
- MYO6 (myosin VI)
- IGKV4-1 (immunoglobulin kappa variable 4-1)
- TXNIP (thioredoxin interacting protein)
- CXCL9 (C-X-C motif chemokine ligand 9)
- TNNT1 (troponin T1, slow skeletal type)
- JADE2 (jade family PHD finger 2)
- ABCC3 (ATP binding cassette subfamily C member 3)
- ITGA3 (integrin subunit alpha 3)
- SPTSSA (serine palmitoyltransferase small subunit A)
- POSTN (periostin)
- COL3A1 (collagen type III alpha 1 chain)
- EAPP (E2F associated phosphoprotein)
- ANK3 (ankyrin 3)
- PHIP (PHIP subunit of CUL4-Ring ligase complex)
- ASNS (asparagine synthetase (glutamine-hydrolyzing))
- TRAPPC6A (trafficking protein particle complex subunit 6A)
- PLEKHM1 (pleckstrin homology and RUN domain containing M1)
- KCNJ2 (potassium inwardly rectifying channel subfamily J member 2)
- IER5 (immediate early response 5)
- PON3 (paraoxonase 3)
- SULF1 (sulfatase 1)
- MOCOS (molybdenum cofactor sulfurase)
- CA2 (carbonic anhydrase 2)
- ANXA1 (annexin A1)
- ASPN (asporin)
- PRG2 (proteoglycan 2, pro eosinophil major basic protein)
- NAV2 (neuron navigator 2)
- ETV5 (ETS variant transcription factor 5)
- TCEA2 (transcription elongation factor A2)
- HDAC6 (histone deacetylase 6)
- IRS2 (insulin receptor substrate 2)
- VPS35L (VPS35 endosomal protein sorting factor like)
- CBS (cystathionine beta-synthase)
- YBX3 (Y-box binding protein 3)
- NIBAN1 (niban apoptosis regulator 1)
- CXCL13 (C-X-C motif chemokine ligand 13)
- NVL (nuclear VCP like)
- CRIM1 (cysteine rich transmembrane BMP regulator 1)
- ARHGEF2 (Rho/Rac guanine nucleotide exchange factor 2)
- SLC7A11 (solute carrier family 7 member 11)
- CD36 (CD36 molecule (CD36 blood group))
- POLG2 (DNA polymerase gamma 2, accessory subunit)
- OSBPL1A (oxysterol binding protein like 1A)
- PAWR (pro-apoptotic WT1 regulator)
- AARS1 (alanyl-tRNA synthetase 1)
- ADGRG6 (adhesion G protein-coupled receptor G6)
- EPAS1 (endothelial PAS domain protein 1)
- KLF5 (KLF transcription factor 5)
- ELANE (elastase, neutrophil expressed)

Down-regulated or lower (89):
- ACP3 (acid phosphatase 3)
- ALDH1A3 (aldehyde dehydrogenase 1 family member A3)
- ALDOC (aldolase, fructose-bisphosphate C)
- BIRC3 (baculoviral IAP repeat containing 3)
- BNIP3 (BCL2 interacting protein 3)
- CCL20 (C-C motif chemokine ligand 20)
- CD24 (CD24 molecule)
- CD47 (CD47 molecule)
- CHSY1 (chondroitin sulfate synthase 1)
- COL1A1 (collagen type I alpha 1 chain)
- COL6A2 (collagen type VI alpha 2 chain)
- CREB1 (cAMP responsive element binding protein 1)
- CSGALNACT1 (chondroitin sulfate N-acetylgalactosaminyltransferase 1)
- CXCL1 (C-X-C motif chemokine ligand 1)
- CXCL8 (C-X-C motif chemokine ligand 8)
- CYP1B1 (cytochrome P450 family 1 subfamily B member 1)
- DEFB1 (defensin beta 1)
- DHCR7 (7-dehydrocholesterol reductase)
- ENC1 (ectodermal-neural cortex 1)
- FAM162A (family with sequence similarity 162 member A)
- FAM171A1 (family with sequence similarity 171 member A1)
- FDFT1 (farnesyl-diphosphate farnesyltransferase 1)
- GALNT2 (polypeptide N-acetylgalactosaminyltransferase 2)
- GEM (GTP binding protein overexpressed in skeletal muscle)
- GFPT2 (glutamine--fructose-6-phosphate transaminase 2)
- GGH (gamma-glutamyl hydrolase)
- GLIPR1 (GLI pathogenesis related 1)
- HES1 (hes family bHLH transcription factor 1)
- HILPDA (hypoxia inducible lipid droplet associated)
- HMGCS1 (3-hydroxy-3-methylglutaryl-CoA synthase 1)
- IDI1 (isopentenyl-diphosphate delta isomerase 1)
- IGFBP3 (insulin like growth factor binding protein 3)
- IGFBP5 (insulin like growth factor binding protein 5)
- IL32 (interleukin 32)
- IL6 (interleukin 6)
- INSIG1 (insulin induced gene 1)
- KDM3A (lysine demethylase 3A)
- LEF1 (lymphoid enhancer binding factor 1)
- LGALS3BP (galectin 3 binding protein)
- LIF (LIF interleukin 6 family cytokine)
- LIMS1 (LIM zinc finger domain containing 1)
- LIPG (lipase G, endothelial type)
- LOX (lysyl oxidase)
- LTF (lactotransferrin)
- MAN1A1 (mannosidase alpha class 1A member 1)
- MSMO1 (methylsterol monooxygenase 1)
- NDRG1 (N-myc downstream regulated 1)
- NKX3-1 (NK3 homeobox 1)
- NRIP1 (nuclear receptor interacting protein 1)
- OLFM4 (olfactomedin 4)
- P4HA2 (prolyl 4-hydroxylase subunit alpha 2)
- PCOLCE2 (procollagen C-endopeptidase enhancer 2)
- PDIA3 (protein disulfide isomerase family A member 3)
- PDZK1 (PDZ domain containing 1)
- PEG10 (paternally expressed 10)
- PFKFB3 (6-phosphofructo-2-kinase/fructose-2,6-biphosphatase 3)
- PLA2G2A (phospholipase A2 group IIA)
- PLAGL1 (PLAG1 like zinc finger 1)
- PLOD2 (procollagen-lysine,2-oxoglutarate 5-dioxygenase 2)
- PMEPA1 (prostate transmembrane protein, androgen induced 1)
- QPRT (quinolinate phosphoribosyltransferase)
- RAD23B (RAD23 nucleotide excision repair protein B)
- RDH11 (retinol dehydrogenase 11)
- RHOB (ras homolog family member B)
- RPL37A (ribosomal protein L37a)
- SC5D (sterol-C5-desaturase)
- SDC2 (syndecan 2)
- SERINC5 (serine incorporator 5)
- SERPINA5 (serpin family A member 5)
- SERPINE1 (serpin family E member 1)
- SFRP1 (secreted frizzled related protein 1)
- SLC16A3 (solute carrier family 16 member 3)
- SLC19A2 (solute carrier family 19 member 2)
- SLC2A1 (solute carrier family 2 member 1)
- SLC5A6 (solute carrier family 5 member 6)
- SMS (spermine synthase)
- SORD (sorbitol dehydrogenase)
- SQLE (squalene epoxidase)
- STC1 (stanniocalcin 1)
- STK10 (serine/threonine kinase 10)
- TGFBI (transforming growth factor beta induced)
- TGFBR2 (transforming growth factor beta receptor 2)
- TGM2 (transglutaminase 2)
- TMEM100 (transmembrane protein 100)
- TNC (tenascin C)
- TNIP1 (TNFAIP3 interacting protein 1)
- TSPAN8 (tetraspanin 8)
- VCAN (versican)
- VCL (vinculin)
